Organism: Homo sapiens
Source: Enrichr library RummaGEO DrugPerturbations 2025
Set type: genes differentially expressed after treatment with a drug or compound
Resource: https://rummageo.com/

Up-regulated or higher (357):
ABCF3, ABLIM1, ADM, ADNP, AGBL5, AGO2, AGTRAP, AHR, AKR1E2, AMOTL1, ANKH, ANOS1, ANTXR1, AP1M2, APH1A, ARHGAP32, ARID5B, ATP13A2, ATP2A2, ATRAID, ATXN1, AURKB, B4GALNT3, BACC1, BAHD1,
BAIAP2L1, BBOX1, BMP8B, BPGM, BTBD3, C19orf12, CAMSAP2, CARD6, CBX2, CD151, CD24, CDA, CDC50B, CDH15, CEP104, CFAP263, CHORDC1, CHRAC1, CLCA4, CLDN1, CLDN7, CLEC2L, CLPTM1L, CNTN5, CNTNAP4,
CPA4, CPOX, CREB3L4, CRISPLD1, CRYBG1, CSAG3, CSTA, CT45A10, CTDSPL, CTSH, CXCL16, CYFIP1, CYP2S1, DACT1, DAGLB, DCAF10, DDI2, DDX6, DHCR24, DHRS7, DHTKD1, DIO2, DIPK1B, DMKN, DNAAF5,
DNAJB1, DPP3, DPRX, DPY30, DR1, DRG2, DTX4, DUSP16, DYRK2, EEF2K, EFNA1, EIF2AK1, EIF3B, ELF3, ENAH, EPAS1, EPB41L1, EPHA4, EPN2, ERBB3, ERC1, ESRP1, EXOC2, EXOC6B, F11R,
FAM169A, FAM171B, FAM234A, FGFR2, FLVCR2, FOXK1, FOXO1, FOXP1, FRMD6, FSD1, FXYD3, FYCO1, G6PC3, GALM, GALNT2, GAN, GBA1, GCNT1, GGCX, GJA1, GJD3, GLTP, GLUL, GNAQ, GOLPH3,
GPN1, GPNMB, GPR137B, GPR87, GRHL2, GSDME, GTF2I, H2AC6, H2BC9, H4C15, HECA, HMGCL, HNRNPL, HNRNPM, HOXD1, HPN, HSPA2, HSPA5, HTATIP2, HTR2C, IGSF1, IGSF3, ILRUN, INHBA, INKA2,
IRF6, IVNS1ABP, JARID2, JPT2, KDF1, KDM2B, KDM3B, KDM5B, KIAA0040, KIAA1549, KIF3B, KLF5, KLHL36, KRT1, KRT15, KRT4, L3MBTL2, LGR4, LITAF, LOC102724023, LOC102724428, LONP1, LPCAT1, LRRC57, LUZP1,
MAB21L1, MAGEA6, MAGEH1, MAOA, MAP4, MAPRE3, MARCHF6, MARVELD3, MATN2, MCC, MED13L, MEGF9, MEST, MFHAS1, MPZL2, MTMR12, MTUS1, MUC15, MYH10, NAV2, NCOA3, NEDD9, NGB, NID2, NMRAL1,
NPTXR, NRBP1, NTN4, OAZ2, OLR1, OTULIN, PABPC1, PABPC4L, PATJ, PBX1, PDCD4, PDGFD, PDIA3, PDPN, PERP, PFKFB3, PGAP3, PGRMC2, PHLDB1, PIAS1, PIK3C3, PKP1, PLEKHF2, PODXL2, PPIP5K1,
PPP3CA, PRKCSH, PROSER2, PRRG4, PTGES, PTGFRN, PTH2R, PTK7, PTPRK, PUM1, PURA, PXDC1, PXDN, PYGL, RAB25, RAB6D, RAI14, RBL2, RBSN, RETREG3, RHOBTB3, RHOV, RNF139, RNF144B, RNF167,
RNF26, ROCK1, RPUSD3, RYR1, S100A10, S100A2, SACK1A, SACK1G, SAGE1, SBF2, SCAMP4, SCARA3, SCD5, SDHA, SEC24C, SEMA4A, SEPTIN3, SERINC2, SERPINB13, SETD5, SFTPA2, SH3BP1, SH3BP5, SH3PXD2B, SH3RF1,
SHTN1, SIM1, SLC12A2, SLC12A6, SLC12A7, SLC15A2, SLC29A3, SLC35F6, SLC40A1, SLC44A2, SMIM29, SNX12, SNX17, SORD, SOS1, SOSTDC1, STAC, STARD10, STARD13, STON1, STOX2, SULT4A1, SUN1, SVIL, SWAP70,
SYNGR2, TACC1, TAGLN2, TALDO1, TBX18, TCTN2, TES, TET3, TFR2, TGIF1, TIGD2, TLR6, TMBIM1, TMEM131, TMEM214, TMEM255A, TNFAIP8, TNNT3, TOR1AIP2, TP53INP1, TP53TG3F, TPRG1L, TRIM16, TRIM28, TRIM44,
TRIM59, TRIO, TSC22D2, TSPAN13, TSPAN15, TSPYL5, TWIST2, TYRO3, UBAP1, UBE2G1, UBE4B, UBL3, UGT1A10, UGT1A6, UPK1A, UPK3BL1, USP32, VIT, VPS13D, VPS4B, WASF2, WWC3, ZBED2, ZDHHC9, ZFAND5,
ZNF324, ZNF324B, ZNF516, ZNF606, ZNF652, ZNF804A, ZSWIM6

Down-regulated or lower (1190):
HLA-C, BIN1, CNIH3, SRSF6, MYBL2, PABPC1L, TOMM40, KLHL3, S100P, ATP5ME, GLYCTK, SLC13A3, ADRA1B, ZNF829, PSMA7, TAGLN, ARL4C, RBM39, ARNT2, CYSTM1, HSD17B4, CAPRIN2, TSLIG1, RAB5IF, PNISR,
DTX3, ARHGAP18, GABRE, EDA2R, SEC61B, PLSCR1, NR2F1, MAP3K5, ACOT1, PIP4P2, ATF4, MRPL35, MYBL1, SPAG5, ADPRS, SCNN1A, ANKRD10, PAQR5, SLC38A2, LGR6, RCN1, CALB1, C15orf62, RIC8A, STX16,
ZEB1, MRPS23, STX3, GOLT1A, ENTPD4, PARP3, PLAU, MDM4, TRAK2, IFI6, SMAD6, ARRB1, SULT1C4, ALS2, CHKA, CIBAR1, SDCBP2, PIK3AP1, CSGALNACT2, ACVRL1, ATP5F1E, TMEM158, CFLAR, PIWIL1, ATOX1,
RPSA2, BDNF, SAMHD1, MESP1, TRIM36, KCNG1, HOXB2, RAD52, AHI1, GUK1, SLC38A6, PLTP, CCDC9B, RIGI, SEC14L3, SLC25A37, CHSY3, TPM4, COL9A3, TTL, GPSM3, HJURP, CHGB, TGFBI, RP9,
AKT1, COX5B, SLC38A3, SCGB3A1, LRRC37A2, ZNF302, METTL3, CYB5R2, NECTIN4, FAM89B, CHRM4, PSME2, PEAR1, NGRN, WNT16, MEA1, MYO19, MRPS6, P4HTM, SUCLG1, NPTX1, LRRC37B, FOXS1, C1orf216, THBD,
GAB2, C14orf132, SNAP25, INTS10, FUT8, MT1E, PGF, PHLDA2, UQCC1, ATP5MJ, VMP1, GRID1, RPS6KL1, AGAP9, IFIH1, CIB1, NR1H3, PIK3R3, RNASE1, ZNF354B, SEPTIN12, LOXL4, CDCA2, GLP1R, STING1,
DHX58, PPP1R3F, ARHGAP30, VSTM2L, CALM1, IRF9, KRT81, COX4I1, S1PR3, SCGB3A2, CDYL2, RASSF8, CLDN9, G0S2, CORO1A, POLR3D, MERTK, NEK9, IGFBP4, LOXL2, TNFSF12, GALK2, ZNF331, NDP, CCDC197,
SDF2, EVI2B, MRPL16, RNF181, CDCA5, TGFBR3L, TGFA, BNC2, EXOC6, OGFRL1, PRB2, APEH, SAA2, ACER3, F3, THAP11, CD63, ARHGAP20, SMARCD3, SMURF2, GNG11, ITGBL1, CHCHD2, PARD3B, FKBP1A,
IFNL1, EFHC1, ISG15, PLCD3, DTX3L, PIK3CG, STK17A, CEP170, PRAME, HPCAL1, GPAT3, RHOJ, FBXO27, CALHM2, CBX5, MRAS, UQCC2, MBOAT2, ZNF185, GPCPD1, DPYD, TREX1, CSNK2B, PARP6, SHOX2,
GOLGA6L9, ELP6, ALKBH3, IFI35, LONRF2, MSRB3, HKDC1, DSCAML1, ARL10, WARS1, IQSEC3, FGFR1OP2, IRAK2, NDUFA6, NES, NOM1, EREG, CADPS, CFAP44, ZBTB18, HCN2, RPL19, PLBD1, TRIM15, UBXN1,
ATG16L1, EEF1B2, SULF1, PRKD2, NDUFAF5, NRP1, CDK5, UAP1, INPP1, DIDO1, INSYN1, CRIP2, POLDIP2, GDF15, DHRS4L2, VAMP1, FOSL1, SNED1, AKR1B10, TEFM, PHETA2, MALL, GSTK1, RPL26L1, NDUFA12,
WSCD2, CALD1, NPEPL1, GPR132, OR2A12, DNMBP, FDPS, COLEC11, DHRSX, GSTT2B, DDX17, PKM, KLC1, SIRAL1, ZNF347, KANSL2, UGGT2, FTL, PNMA2, ARHGEF40, KLHDC7A, BABAM1, IGSF9B, PFKM, LTO1,
TNFRSF12A, OCIAD2, KISS1, SCEL, GPR180, RNASEH1, FAM167A, ZNF428, COQ9, STMN3, HOXB3, NDUFB1, CIPC, ELOB, ARHGEF7, LACTB, SLC35B2, SPRY4, NRP2, ZNF785, ITPK1, IDH2, EIF2B2, ZNF354C, CCDC88C,
BET1, GALNT10, TUBA1B, SLFN5, MSL3, USP51, POLR2G, LPIN1, STK4, ARSD, HS3ST1, DNASE1, C12orf57, TEAD4, DONSON, KCNJ2, CLEC1B, CCPG1, MALT1, IFITM1, GORAB, TPD52L2, DNAJC27, MOCS1, SAMD9L,
PAX8, STS, FNBP4, NFKBIL1, IFI44L, B3GALT5, BMPER, KRABD2, SERPINB1, SMAGP, MVP, SPNS1, TEX36, DPYSL2, AP3M2, NHS, MYEOV, NDUFS3, AP2M1, RFX8, DDX60, CRACDL, NRG1, ZNF530, BST2,
MAMLD1, TMEM150A, MOK, LMO7, TAB3, TRIM21, STOML2, RSU1, ARSG, RASSF1, ULBP1, CMKLR1, INSYN2B, TXNDC15, KLHDC8A, CPEB2, DDX1, SENP1, CXCL10, EVA1B, MRC2, BTBD6, FGF13, BCS1L, ATL1,
TAF1D, TENM4, IL1A, PTPRJ, ANK1, MGLL, WWTR1, GZMM, PLEKHB1, EOLA2, RFLNA, NDUFAB1, UQCC5, KRT8, DNAJC19, CD74, PIGG, ZNF117, ABHD16A, TP53RK, CALU, PNLDC1, DPYSL3, AKT3, BEST1,
CPVL, VTI1B, LBX2, EZH2, NRSN2, SLC5A4, CTSC, ACTR3C, KMT5A, IL1B, TNFRSF10B, MAP4K4, ZSCAN12, HIRIP3, MACF1, NDUFB8, PNMA6A, PNMA1, TMEM223, GPT2, IMPDH2, VPS35L, CENPO, STXBP6, SH3KBP1,
GPNMB, RPL36, SLCO4A1, SPARC, TUBE1, DDX60L, FAM177A1, PRR33, S100A4, AQP2, LBR, DMTF1, KLHL42, PTTG1IP, BTN2A1, ZDHHC2, CALB2, IGFBP6, ADAM19, SMPX, RTL5, DOC2B, LY6K, DES, DHRS9,
OASL, LUC7L3, TARBP1, FANCG, CCNL1, ZIC2, NAP1L4, R3HCC1, TLCD5, CLEC20A, IFIT2, SH2B3, CNTLN, CADM4, ZFP90, SLCO1B3, ANKRD22, ERAP2, ZNF467, DAPK1, AREG, RPS17, DNAJC2, FKBP10, PRICKLE1,
MYOF, TNNI3, TMEM171, AP1S2, GOLM1, AK1, BPI, UQCR10, NDUFAF2, ING5, RASL11A, ZNF283, ANKRD1, POLR2I, KCNK2, SMC6, KRTCAP3, TOGARAM2, ASNS, C11orf98, UBAP1L, IFRD1, IFT25, PEAK1, SUSD2,
DNAJC1, IFI27, SCO2, DUSP12, TRIM14, SPATA20, CA2, ESM1, ALDH1L2, ZNF587, CLEC4A, IFIT1, CACNG8, GRPEL1, GRAMD1B, CLN5, STRADB, SUGP2, DUSP10, PAXBP1, SH3TC2, CTSL, KAT2B, ZMYND10, UPK3B,
PPIL3, CPSF4L, OXNAD1, ARL2, PLA2R1, FEN1, MAT2A, ACOX2, CSRP1, ANO6, SLC2A10, DEFB103A, DENND2A, VIPR1, GCHFR, ARIH2, ACSL5, NHERF2, LETM2, CLIC1, ENPP4, TOP3B, SCML1, LZTS1, PHF5A,
PRPF39, PSMB9, CFB, ZNF391, EVA1A, CYP27C1, UGGT1, NQO1, MAP1B, SNRPD2, PPP1R12B, STAMBPL1, GPR68, TBCEL, HLA-A, TLR4, AREL1, ETV5, SEMA3A, DUSP4, RBM25, PPP1R14B, ALDH1L1, RELT, GOLGA8B,
SRPX2, ABCC4, SIVA1, MXRA8, ZNF75D, GRB10, GFPT2, LARP1, SH3BP2, ZBTB46, LGALS9C, CAVIN2, PDLIM7, GALNT11, NOTCH4, SERPINA5, SLIRP, NFATC2IP, MMP28, SYNE3, SNORC, PSIP1, OSTM1, EME1, TMSB10,
SEC61G, SYNM, ATP5MF, RNF207, GTF2E2, C16orf54, PRKAG2, ZNF862, ZMAT3, RBM5, UBE3C, NOP56, ZNF174, PARP9, AXL, GHDC, EIF6, SDCBP, NBPF10, PLAUR, LIMD2, ATP6V1D, MGP, MYO5C, TBC1D3L,
MRFAP1L1, HSD11B1, OGT, PARP14, HLA-DRB3, MYADM, BIRC3, ZNF32, LY6E, NXF1, CRAT, MYLK, MDK, SERPINE2, RHOF, PPARGC1A, MRPL52, NCAPG, SLC38A1, VIM, RARRES2, MRPS17, REPIN1, MCFD2, MRPS5,
ZFYVE28, CCNH, COL6A3, ATP5MC2, PCDHGB7, IFITM3, PCDHGA5, MYL6, SCN2A, MICU3, TDP1, DCLK1, FCHSD2, RWDD1, SLC20A1, TPM2, NCEH1, APOM, NOB1, ATP6V0E2, RAB24, GON7, DEGS1, DHRS2, DZIP1L,
PM20D1, RPL15, FAM131A, VAMP5, FKBP11, FAM219B, ANGEL2, NCALD, LAPTM5, COX6B1, ACE, CRISPLD2, POLE4, PRSS21, MAPK12, CSAD, CACNA2D4, CLMP, PFDN5, UQCRFS1, RSRP1, COX8A, ASS1, ZNF25, RHEB,
SERPINH1, VAMP8, VRK3, KLF6, PDE10A, ZNHIT3, OSGEP, CXCL5, ZNF585B, VPS37A, LIF, FAM131B, TTC9C, CAPN2, ARGLU1, ITGA2, DUSP6, PLEK2, SLTM, ANXA6, APOL3, RAI1, SELENOP, CERS6, PREX1,
SHFL, TBCB, ORC6, IPO5, ZNF300, CFH, EIF3C, TFPT, SELL, PCK2, FERMT2, THAP4, SCN1B, GDAP1, AFAP1L1, ST3GAL5, RASSF3, SLC25A12, IFITM2, TRAP1, RIPOR2, RCBTB1, FBXO7, TUFM, GOLGA8A,
SMOX, ATP11C, BCL7B, CARS1, MMP24, LYPD4, HACD1, COMMD3-BMI1, IAPP, PXYLP1, TOMM22, MARCHF4, VSX1, TMEM216, ABHD6, TOR1A, CDH5, ZNF550, GSPT2, TMEM139, DCBLD1, BORA, BCAR3, FBXO22, WASHC2A,
NDUFB3, RHOC, CLK4, CMKLR2, TCN1, COX7B, MFF, ID2, PIP4K2A, NPC2, LLGL1, IQCN, PLAAT4, ATP5PO, VEGFA, BUD31, CDC42EP4, NDUFA3, COPZ2, TRIB2, RARRES1, RNF144A, TCF19, GBA2, CCNP,
ASIC2, NBPF8, MUSK, KHDRBS3, REM1, TRIM40, MOGAT2, ESR2, CHN1, NME2, ZDHHC14, TRIM5, ZGRF1, PRNP, SLC25A29, LUM, IRF7, WDR27, AP1G2, EMP1, ECSCR, GPR155, ANP32A, DUSP5, ITGB1BP1,
SEC14L2, ATP5MC3, BMP4, TMEM208, CSRNP2, KIAA0232, FADS2, PTPRN2, SPRY1, MICA, GLRB, ITPRID2, DYRK1B, STC1, ADGRA2, NOTCH2NLR, CT47A12, BIVM, B3GALNT1, RPS27L, SRSF5, SECTM1, ARRDC4, DRAP1, BORCS8,
RPL41, PRDM8, NAA10, SLC25A4, DPF3, NECTIN3, DDIT4, RPS19, PDHA1, ABCB6, ANTXR2, STX2, SPRY2, CXXC1, FMOD, CKB, MLPH, PPT2, DDX24, ABCA3, ALDH3A1, IDS, RFFL, ZNF587B, LONRF3,
FGF21, DDX39B, RTL8B, ZCCHC24, ZNF736, EPHX1, PRELID1, PRR15, TM7SF3, CERK, FBP1, YJEFN3, ARSJ, CEP152, TRIM52, FUZ, NDUFA13, IFIT3, SARM1, NT5C, CSTB, CBFB, PTX3, MRPL57, YME1L1,
ARHGAP26, GTF2IRD1, ZC3HAV1L, COCH, IL15, SAA2-SAA4, COL13A1, TRAPPC2L, HLA-B, TM4SF1, CEACAM1, PRAF2, PHF19, ANXA5, ENTR1, SPDL1, DNAH14, WIPF1, PHLDA1, E2F1, RORA, CCDC69, ENC1, NLRP12, CAMK2D,
TP53, PIKFYVE, ANO1, DENND5B, DNAJB6, GVQW3, PCNX2, MOGAT3, ABI2, PPP1R16B, MRNIP, MMP12, ZFP30, TNFSF9, IAH1, RPN2, ETHE1, S100A6, BET1L, LMBR1, RANBP1, NGEF, CPE, SLC45A3, HOOK2,
MAP2K1, HLA-DRB1, MDP1, CAPN5, ITGA1, GAPDH, SLIT2, EMP3, FOXRED1, NMNAT2, DEPP1, DNAH2, MX1, SDC2, ZNF22, ESYT2, LMBR1L, CSF1, PARP4, JAM3, CPNE8, PRR3, OSCAR, CCDC51, TP53I3,
MYL2, GBP4, VSIG2, FBN1, SLC30A1, SMIM29, CCDC112, ATAT1, RCAN1, CD40, TGDS, ATP6V0D1, ANXA3, PLK2, NAPRT, RAP2A, CFP, PSMB8, XAF1, JAK2, AP3B2, ZNF506, VLDLR, PTGIS, SLC43A3,
IRAK1, CYP4X1, ARPC2, ALKAL1, AKR1B1, PARVG, ACOT8, LPAR1, PEG10, PHB1, CREBZF, RBP1, H3-7, ENO2, AGPAT1, SERPINB9, NLE1, KCTD14, PSCA, CPNE7, CARD19, PPM1F, PDCD5, CLCF1, ARL6IP4,
SULF2, DHRS11, CNRIP1, NPHS1, TNFRSF10A, TUBG2, UNC13A, C6orf141, CXorf38, UROD, PLLP, HYI, LYAR, FLYWCH2, PLGLB2, ADCY4, MMP1, RPS7, CZIB, PDLIM2, MYL9, IL24, CHPT1, TBCA, LGALS1,
HYAL2, FCGRT, ABCA1, LYPD1, LDLR, CNPY2, OAS1, PBX2, HLA-DPA1, SLPI, DPY19L2, LOX, HERC6, ARHGEF37, KRCC1, DDIT3, SIRT3, LOXL1, ARHGEF25, SMIM10L1, AGXT, SUSD5, PIP4K2B, EEF2KMT, TMEM147,
FYN, SLC17A9, CD58, CRABP2, FGFR1, DPY19L1, LAMA4, IGF2, APOBEC3G, TP53I11, CCNG1, ISG20, BCL2L1, UPP1, AGAP4, GP1BB, NUDT6, MLLT10, KRT80, CCNL2, GNE, NTSR1, ACTL10, LGALS3, PODXL,
GABRB1, CAPNS1, NASP, ICAM1, RNF14, SPON1, FLOT1, MATN3, PNN, FZD4, PADI1, SPDEF, TRHDE, CARD18, AFG2A, COTL1, GBP1, PINX1, TCN2, RNF145, DRD2, PDE6D, COPRS, UHRF2, RGS4,
SMIM22, SLC16A5, MFAP5, NNMT, NKX6-3, UBFD1, SH3RF3, KRT18, NELFE, SLC6A14, HEMK2, DPP4, EML1, WSB1, ADI1, DCBLD2, TPK1, STAG3, RAD51D, CD99L2, DRAXIN, SOD1, PSME1, LCN2, C11orf21,
ATP6V1B2, ZNF83, TCTA, RPS19BP1, METTL17, CARD8, AIDA, GSTO2, FIS1, COLGALT2, SLC35G2, ATF5, SLC9A7, SLC35F3, CCT6B

Gene set: GSE202434,GSE202438 10 V 11 TALAZOPARIB HUMAN
Study: GSE202434, GSE202438
